# AD-89-ID99_10uM

Organism: Homo sapiens
Source: Harmonizome dataset NIBR DRUG-seq U2OS MoA Box Gene Expression Profiles
Set type: drug perturbation
Association: gene-drug perturbation associations by differential expression of gene following drug perturbation
Measurement: gene expression by RNA-seq

Dose=10uM, Furosemide [USAN:USP:INN:BAN:JAN], Antidiuretic targeting CA1, CA4, CA5A, TPMT, CA5B (Novartis, 3440)

Increased expression (6):
FKBP1A, MIPEP, NDUFB10, EIF5AL1, ATP5MC1, KRTAP13-2

Decreased expression (38):
GPAT4, ZNF384, ERO1A, COX15, ZFP64, RCE1, WSB2, GOLT1A, TM7SF3, RPL26L1, STX3, RUFY1, AP1G1, SCARB2, GPR176, ETV4, HRNR, ZNF446, WDHD1, NFKB1, RHOB, LDOC1, PLXNB1, SH3BGRL3, CDKN2C,
AXIN1, ARHGEF7, PPP2R5E, DNPEP, RABGGTB, JPT1, PIGW, TBC1D22B, TMEM263, SNTA1, PRPF40A, REPS1, PPM1A

Link: https://pubchem.ncbi.nlm.nih.gov/compound/3440
